# tretinoin DB00755 mouse GSE31280 sample 2829

Organism: Mus musculus
Source: Enrichr library Drug Perturbations from GEO
Set type: genes differentially expressed after treatment with a drug or compound
Resource: http://www.ncbi.nlm.nih.gov/geo/

Up-regulated or higher (384):
Bcas2, Trib2, Frat1, Tmtc1, Kcnk4, Has2, Dusp9, Cxcr4, D930003E18Rik, Aqp3, Hoxb3, Foxp1, Helz2, Elavl3, Sult4a1, Plk3, Myo1f, Lrp1, Irf5, Hhat, Rbp1, Greb1l, Myrip, Zfp870, Enpp4,
Wfdc3, Tspan17, Hoxb5, Hoxb1, Nrp1, Acbd7, Alpk3, Calml4, Afap1l1, Accsl, Rarb, Hoxa4, 8030494B02RIK, Clps, Slc28a3, Nags, Efcab9, AU022320, Iqgap3, Gfra1, Sntb2, Myh7b, Ushbp1, Ltbp3, Zfyve28,
Agmat, Vwa3b, Gcm1, Smad6, Nudt4, Stxbp1, Gm10199, Tle5, Ampd3, Aldh3a2, Csn3, Lpar3, Por, Tnfsf13, Ggnbp1, Rps6ka4, H2-Q10, Abhd3, Crlf1, Ak7, Myrf, Dcaf12l1, Rasl11a, Adam18, Fubp3,
Gabarapl2, Nrip1, Rgl3, Ankrd44, H2-T13, Gm4793, Megf11, Cd37, Ak5, Hpcal1, Cox7a1, Mmd, Otop2, Mgp, Slc15a1, Tmem229b, Gprc5a, Tal2, Slc17a7, Sipa1, Cpne5, Peg12, Tgm2, 4933424G05Rik, Gm11827,
Zfp64, Dchs1, H2-Q2, Irak2, Nexn, 2900072G11Rik, Bcl2l11, Eras, Lasp1, Smyd4, Hoxb2, Cfap161, Lrrc75a, Pou2f2, Hpca, Nrsn2, Pcnx2, Fbp1, Tmem191, Gjb1, Pgpep1, Abl1, Ppp2r2b, Acer1, 2610528J11Rik,
Aifm2, Lancl3, AI987944, Slc51a, H2-Q7, Bhlhe40, Pdgfrb, Thrsp, Robo4, Hoxb6, 1700031F05Rik, Porcn, Rara, 1700067K01Rik, Abcg4, Rita1, H2-Q6, Sox13, Cdc25b, S1pr5, 1700066J03Rik, Rhd, Ski, Slc6a1, Pink1,
Mmp9, Hoxa10, Smagp, Cacng6, Hbegf, Ier5l, Prtg, Lin7b, Prrx2, Tnfrsf13c, Coro2a, Rec8, Acp5, Nr6a1, Ccdc120, Dkk4, Ppp1r18, Lrp4, Pecam1, Kis2, Barx2, Pim1, Ino80dos, Mesp1, Bcl3,
Micall2, Cntfr, Radil, Zfp503, Kit, Zfp438, Pacsin1, Nppc, 4930542C12Rik, Gm15050, Cidea, Ninl, Itpr3, Ccl2, Inhbb, Tfap2c, Zcchc10, Steap3, Smpd4, Nol4l, Tcp11, Hoxa1, G0s2, Dhrs3, Dnai2,
Dop1b, Crygb, Sts, Cstdc1, Gm9918, Adgra2, S1pr2, Wt1, Notch4, Pmp22, Dleu7, Atp11b, Hoxb13, Tamalin, Zmym3, Usp33, Tmem181b-ps, Slc16a2, Lgi2, Rgma, Cltrn, Thnsl2, Sox3, Camk1, Slc43a1,
Trp53inp2, Stac2, Dusp5, Fam151a, Ca9, Dock6, Twf2, Anpep, Rep15, 5033430I15Rik, Dnajb13, Nyap1, Myl7, Enox2, Fut4, 4931406H21Rik, Sesn1, Atg10, Hoxa5, Dydc2, 2310034O05Rik, Col9a2, Calb1, Stra6, Snai1,
Letmd1, Mkrn1, Rxrg, Rab39a, Chd7, Adgre5, Ror2, Hivep3, Ptgr3, Prtn3, Wnt2, Pitpnc1, Fam81a, Kcnh1, Prrt3, Lag3, Chrna5, Zfp133-ps, Cyp26a1, 1700028I16Rik, Zdhhc18, 4930539J05Rik, Lgals9, Hoxa3, Gys1,
Fbxl8, 2810404M03Rik, Pigk, Tnnt1, Gsdmcl2, Zfp423, Tmem181c-ps, Whamm, Evi5, Ivl, Phactr3, Pgbd5, Efhd1, Pmepa1, Rasl10b, Fstl3, Uck1, Stra8, Trim56, Odad4, Clcn2, Crxos, AI467606, 4930465M20Rik, A930033H14Rik,
Siah1b, Pptc7, Necab2, Itga3, A330009N23Rik, Btn1a1, Adissp, Il33, Shh, Ncmap, Foxa1, Eva1a, Vps37d, Dcaf4, Proser2, Cxcl10, Tshz1, Sgpl1, Cpvl, A930026I22Rik, Tle6, Gdf15, Dlgap3, Rapgef3, Xylb,
Col13a1, Cabp4, Meis2, Ajap1, Cotl1, Nacc2, Hoxa2, Plvap, Aurkc, Phlda1, Clgn, Pbx2, Magef1, Cdh22, Gca, Arfgef3, Brsk1, Rbks, Srsf12, Nphs1, Oxnad1, Meltf, Prss46, Hoxb4, Mmp20,
Sost, Gch1, Dmxl1, Vsir, Oaf, Actn2, Ppdpf, Acsl4, Ccdc88b, Antxr2, Odf4, Psors1c2, Tmem51, H2-DMa, Islr2, Mymx, T, Ackr3, Camk2n1, 2410003I16Rik, Prss50, Krt20, Nectin2, Hoxb8, LOC100503966,
Fgfbp3, Spns3, Rhobtb1, Spns2, Cdx1, Irag2, Baiap2l1, Tcf19, Muc1

Down-regulated or lower (216):
Mir17hg, Gm16233, Nipal2, Pim2, Sfrp2, Hrg, Rian, 4933411E02Rik, Otx2, 5033428C03Rik, Mgst1, Sema3c, 4833441D16Rik, Sfrp1, Akr1cl, Klhl8, Ppm1n, Tas2r119, Nptx1, Pla2g4e, Meg3, Mex3b, Cdx4, Ms4a4d, 6720475J19Rik,
Fgfbp1, Gm16867, Scn3a, Rtn1, Prnd, Gm7536, Slc27a2, Cdh9, Ephx2, Paqr6, Pcdh19, B3gnt5, Frmd5, Gm4274, B230214O09Rik, Psd3, Pkia, Nkx2-2, Trim13, D7Ertd143e, Slco4c1, Syt4, Eppk1, Penk, Abca1,
Rnf182, Sned1, S100a4, Ebf4, Gjb3, Foxd3, Myc, Neat1, Armh4, Slc20a1, Pdzph1, Aldh1a2, Eps8l1, Aire, Hltf, St8sia4, Tox3, Zfp711, Orai3, Kif21a, C9, Armcx1, Ccr1, Btla, Irak3,
1700097N02Rik, Dmrtc2, Sycp1, Gabrb3, Gpm6a, Aass, Pde3b, Kctd12, Esrp1, Tmem238l, Adamts3, Neurog3, Gng2, A730011C13Rik, AI844685, 5730510P18Rik, 1700056N10Rik, Tex15, Sfrp4, 4933411D12Rik, Kcnj3, Panct1, Gpr161, Trim47, Myl1,
Tnfsf11, Fbxw24, Mir100hg, Trim2, Nefl, Efnb2, Pclo, AW551984, Tubb3, Mn1, Gm8267, Dab1, Tgif1, LOC548102, 4930519F16Rik, C230035I16Rik, 6720427H10Rik, Slit2, Pou4f2, Bcl11a, Clnk, Runx1t1, Ccn4, Pcdhgc4, Rundc3b,
Slc6a15, Tmem47, Sall1, Ptger4, A030001D16Rik, Eya1, Slc35f1, 2900064B18Rik, Klf15, Igfbp3, Ecscr, 2610028L16Rik, A130064L14RIK, Dppa3, Atp10d, Cdhr1, D030063E12, Mtcl3, Lrriq4, Mcf2, Pdgfrl, Chchd2l2, Cabs1, Irx2, Hpgd,
0610042E11Rik, Rims1, 6430537I21Rik, Gna14, A930012O16Rik, Lpl, 9230108I15Rik, Glis3, Dapp1, Pdgfc, Tgfb2, Ghr, Ms4a10, A330033J07Rik, Cdh2, Mia, Alox15, Vim, Fut9, Gpr160, Hck, Hdac9, Cpe, Pik3r3, Fbn2,
Ankrd34b, Igsf9, E230012J19Rik, Cntln, 5730492I20RIK, Fndc3c1, Rmst, Irx5, Tal1, Hecw2, D430033H22Rik, 4833406M21Rik, St6gal2, Vmn1r53, Serpini1, Id4, Sycp2, Lrig3, 1110006E14RIK, Clec2d, Ascl2, Tnfaip6, Ago1, D130023J23RIK, Uggt2,
Insyn2b, Panct2, Fos, A430102J17Rik, Gjb5, Zdhhc15, A730059M13Rik, Lrrk2, Bnc1, Ptgs2, AA415038, Ltc4s, Dlx5, Cyp7b1, Cysltr1, Fst

Study: GSE31280
